Gene set: Cyproheptadine-37 mg/kg in CMC-Rat-Heart-3d
Species: Rattus norvegicus
Database: Enrichr library DrugMatrix
Set type: genes differentially expressed in rat or human cells and tissues after a compound
Resource: https://ntp.niehs.nih.gov/drugmatrix/

Up-regulated or higher (295):
Abcc3, Abhd8, Abi1, Acaa2, Acad8, Ackr3, Acot13, Actn2, Adamtsl4, Adora3, Adprhl1, Afg3l2, Ak3, Akr1b1, Alas1, Anapc5, Ankmy2, Anxa1, Anxa5, Aoc3, Arl5a, Armc10, Asic3, Asxl1, Atp5f1d,
Atp5mc1, Atp5mc2, Atp5mf, Atp5pb, Atp5po, Bag3, Bhlhe41, Bmp1, Bola1, Bri3, Brox, Btbd1, Bzw2, C1h19orf81, Canx, Casq2, Cav1, Cavin1, Cavin2, Ccng1, Ccni, Cd1d1, Cd36, Cd48, Cd63,
Cdc50a, Cdh13, Cdipt, Cdv3l1, Cert1, Chchd3, Clu, Col4a5, Copb2, Cops4, Cops9, Cox5a, Cpt1b, Cpt2, Cryab, Cs, Ctsd, Cxxc5, Cyb5b, Cycs, Dapk1, Dcn, Dcxr, Ddx54, Decr1,
Dennd5a, Dkk3, Dlat, Dlc1, Dnaja2, Dnpep, Dsp, Dstn, Dus1l, Eef2, Egln1, Eif5, Enpep, Epha4, Fam111a, Fgf9, Fh, Fhl1, Fmc1, Fth1, Fundc1, Gask1b, Gbe1, Gclm, Gda,
Gdi2, Ghdc, Glod5, Got2, Gpc1, Gpcpd1, Gpihbp1, Gpm6a, Gpnmb, Gsta2, Gstp1, Gypc, Hadhb, Hbp1, Herpud1, Hipk1, Hmga2, Hnrnpm, Hprt1, Hrg, Hsbp1, Hspb8, Inhbe, Itm2c, Ivns1abp,
Jam2, Kat2b, Kcnj8, Kdelr1, Lamb2, Lamp2, Lamtor2, Lamtor3, Laptm4b, Ldha, Ldhal1, Lhcgr, LOC364802, LOC494529, LOC690109, Ltap1, Ltbp4, Lum, Mat2b, Mccc1, Mdh2, Me3, Med1, Med25, Mfge8,
Mfn2, Mgp, Mmrn2, Mpc1, Mrpl32, Mrps23, Mrps5, Mtus1, Mxd4, Mybpc3, Myh9, Napg, Ndfip1, Ndufa10l1, Ndufa5, Ndufs7, Nedd4, Nek7, Nfe2l2, Nfib, Cbfb, Nlgn2, Nme2, Nnt, Nomo1,
Npc2, Npepl1, Npm1, Nptxr, Nr1d2, Nrbp2, Nudt4, P4hb, Pcca, Pde4dip, Pdk2, Pdlim1, Pdp1, Pecr, Penk, Perp, Pfdn5, Pgp, Phb2, Pik3ip1, Pld2, Plekhb2, Plpbp, Plpp7, Pmpca,
Pnpla2, Pnrc2, Pole4, Pon2, Popdc2, Postn, Ppm1a, Ppm1b, Ppp1cb, Ppp2ca, Prdx1, Prodh1, Psma1, Ptcd3, Ptgr1, Ptp4a3, Ptpa, Rab11b, Rab28, Rack1, Rbpms, Rcan2, Retsat, Rmi1, Rnase4,
Rnasek, Rnaset2, Rpl6, Rps11, Rps19, Rtn2, Sat2, Schip1, Scn1b, Scn7a, Sdcbp, Sdf4, Sdhd, Selenbp1, Selenop, Selenow, Serf2, Sesn1, Shisa5, Shmt2, Slc25a3, Slc25a4, Slc26a8, Slc2a4, Slc4a1ap,
Slc6a8, Sln, Smim7, Snrpel1, Snw1, Snx33, Sod2, Sox18, Sparcl1, Srsf11, Stard10, Stn1, Sytl2, Tacr1, Tarbp2, Tceal9, Tcp1, Tgoln2, Thada, Tln2, Tmed2, Tmem212, Tmem38a, Tmem82, Tmod1,
Tnni3, Tpm4, Tppp3, Tpt1, Trappc13, Trappc2l, Tspan12, Txnip, Ube2b, Ugp2, Uqcrc2, Use1, Vdac3, Vegfa, Vkorc1, Vps25, Vps51, Wbp2, Wls, Ypel3

Down-regulated or lower (305):
Abra, Acadl, Acadm, Acadvl, Acat1, Acsl1, Acta1, Acta2, Adam15, Adamts1, Alas2, Alkbh3, Amfr, Anapc11, Aph1a, Apoo, Araf, Arhgap21, Arid2, Atf3, Atp1b1, Bach1, Baiap2, Banf1, Bckdk,
Bgn, Bmal1, Bpgm, Btg2, C13h1orf115, C18h18orf32, C1qbp, C20h6orf136, Ca14, Ca3, Casq1, Cavin3, Ccn2, Ccn3, Ccnd2, Cd74, Cdc42, Cdc5l, Chordc1, Chst10, Ciapin1, Cidea, Cisd1, Cisd3, Ckm,
Cnn1, Coa5, Col4a1, Cops6, Coq7, Cox10, Cox17, Cox6a2, Cox7a2l, Cox7b, Cox8b, Csde1, Ctbp1, Cul3, Ddit4l, Ddx27, Ddx6, Dhrs11, Dot1l, Dynll1, Dyrk2, Eef1b2, Eif2s1, Eif2s2, Eln,
Etfb, Fabp4, Fads3, Fam120a, Fhl2, Fitm1, Flna, G0s2, Gabarap, Gja1, Gnb1, Gnpat, H1f0, Hadh, Hand1, Hbs1l, Hcfc1r1, Hhatl, Hibadh, Hip1r, Hk1, Hmgn3, Hopx, Hspa5, Hspa8,
Hspb3, Hspb6, Ibsp, Igfbp5, Immt, Itga7, Itgb1bp2, Ivd, Jup, Kank1, Kansl2, Kcnt1, Kgd4, Khk, Kmt2b, Kpna3, Lamtor1, Lamtor4, Ldb3, Ldhb, Lgals1, LOC100125365, LOC685548, Lsm5, Luc7l2,
Lynx1, Lypla1, Mbd3, Mdh1, Mgat3, Micos10, Miga2, Mkrn1, Mlip, Mmp14, Mpp1, Mrfap1, Mrpl10, Mrpl11, Mrpl16, Mrpl21, Mrpl28, Mrpl41, Mrpl45, Mrps11, Mrps16, Mrps18b, Mrps33, Mrps35, Mrps7,
Mrps9, Msh2, Msrb1, Mtch2, Myadm, Myh11, Myl3, Mylk3, Napa, Ndufa3, Ndufaf8, Ndufb10, Ndufb11, Ndufb5, Ndufb7, Ndufb8, Ndufs6, Ndufv2, Nexn, Nipsnap1, Nnat, Nudt3, Ola1, Pabir1, Palm2akap2,
Park7, Pcsk6, Pcsk7, Pdia3, Pdlim3, Pgam1, Pgap6, Pgk1, Phldb1, Phospho1, Phpt1, Pkdcc, Pkig, Pklr, Pkp2, Plcg1, Plec, Pln, Plpp3, Pmvk, Pofut2, Ppif, Ppp1r14c, Ppp3ca, Prkar2a,
Prph, Psmb3, Psmc2, Psmd13, Pth2r, Pts, Puf60, Ran, Rangrf, Rexo2, RGD1561181, Rheb, Rhot1, Rnf10, Rpl10a, Rpl12, Rpl23, Rpl29, Rpl32, Rpl35a, Rpl39, Rpp30, Rps10, Rps15, Rps17,
Rps20, Rps3a, Rps6, Rps8, Rrad, Rsad2, RT1-Da, RT1-DMb, Rtl8a, Rtn1, S100a16, S100a9, Samm50, Sar1b, Sdhb, Secisbp2l, Sert1, Sh3bgr, Slc16a1, Slc35f5, Slc38a2, Smad5, Smap2, Smyd2, Snrnp27,
Son, Sorbs1, Sorbs2, Sparc, Spop, Srrm2, Stmn1, Swi5, Tagln, Taldo1, Tbca, Tcea3, Tcf4, Tfrc, Timm10, Timm17a, Tle5, Tmcc2, Tmem126a, Tmem134, Tmem147, Tmem14c, Tmem256, Tmem80, Tnfrsf12a,
Tns1, Tomm22, Tpm1, Tpm2, Trak2, Tsc22d1, Tuba1b, Tubb4b, Tubb5, Ube2g1, Ucp1, Uqcc2, Usp28, Usp5, Usp7, Uxt, Vegfb, Vim, Wdr1, Wdr83os, Xirp1, Xpo7, Ybx1, Ybx3, Ywhag,
Ywhah, Zeb1, Zfand6, Zfp330, Zfp638
